# Hydroxyfasudil_Hs 766T

Organism: Homo sapiens
Source: Harmonizome dataset Tahoe Therapeutics Tahoe 100M Perturbation Atlas
Set type: drug perturbation
Association: gene-drug perturbation associations by differential expression of gene following drug perturbation
Measurement: gene expression by RNA-seq

Hydroxyfasudil perturbation in Hs 766T cell line (Tahoe Therapeutics)

Increased expression (100):
- HSP90AA1 (heat shock protein 90 alpha family class A member 1)
- MT2A (metallothionein 2A)
- B2M (beta-2-microglobulin)
- RPS6 (ribosomal protein S6)
- RPS8 (ribosomal protein S8)
- ENO1 (enolase 1)
- HSP90AB1 (heat shock protein 90 alpha family class B member 1)
- RPL11 (ribosomal protein L11)
- CLU (clusterin)
- RPLP2 (ribosomal protein lateral stalk subunit P2)
- RPS3 (ribosomal protein S3)
- PDE4D (phosphodiesterase 4D)
- TPT1 (tumor protein, translationally-controlled 1)
- GAPDH (glyceraldehyde-3-phosphate dehydrogenase)
- FTH1 (ferritin heavy chain 1)
- IFITM3 (interferon induced transmembrane protein 3)
- CD44 (CD44 molecule (IN blood group))
- RPS21 (ribosomal protein S21)
- RPS12 (ribosomal protein S12)
- RPL12 (ribosomal protein L12)
- RPS19 (ribosomal protein S19)
- KRT17 (keratin 17)
- RPL37 (ribosomal protein L37)
- IFITM1 (interferon induced transmembrane protein 1)
- RACK1 (receptor for activated C kinase 1)
- FTL (ferritin light chain)
- RPL31 (ribosomal protein L31)
- TMSB10 (thymosin beta 10)
- RPS13 (ribosomal protein S13)
- IFIT2 (interferon induced protein with tetratricopeptide repeats 2)
- RPL21 (ribosomal protein L21)
- RPLP1 (ribosomal protein lateral stalk subunit P1)
- SQSTM1 (sequestosome 1)
- LDHA (lactate dehydrogenase A)
- MYOF (myoferlin)
- NPM1 (nucleophosmin 1)
- RPL30 (ribosomal protein L30)
- RPL37A (ribosomal protein L37a)
- RPL23 (ribosomal protein L23)
- HLA-B (major histocompatibility complex, class I, B)
- PSMA7 (proteasome 20S subunit alpha 7)
- RPS27 (ribosomal protein S27)
- PALM2AKAP2 (PALM2 and AKAP2 fusion)
- KTN1 (kinectin 1)
- APLP2 (amyloid beta precursor like protein 2)
- RPL26 (ribosomal protein L26)
- RPS4X (ribosomal protein S4 X-linked)
- EEF2 (eukaryotic translation elongation factor 2)
- SRRM2 (serine/arginine repetitive matrix 2)
- HSPA1A (heat shock protein family A (Hsp70) member 1A)
- RPS14 (ribosomal protein S14)
- KRT14 (keratin 14)
- RAI14 (retinoic acid induced 14)
- LMO7 (LIM domain 7)
- TIMP3 (TIMP metallopeptidase inhibitor 3)
- RPL7A (ribosomal protein L7a)
- MRPS6 (mitochondrial ribosomal protein S6)
- DSTN (destrin, actin depolymerizing factor)
- CAV1 (caveolin 1)
- RPL36 (ribosomal protein L36)
- IFI27 (interferon alpha inducible protein 27)
- ARHGAP29 (Rho GTPase activating protein 29)
- PPDPF (pancreatic progenitor cell differentiation and proliferation factor)
- PRRC2C (proline rich coiled-coil 2C)
- RPL9 (ribosomal protein L9)
- HSPD1 (heat shock protein family D (Hsp60) member 1)
- NAV2 (neuron navigator 2)
- RPL35 (ribosomal protein L35)
- TXNIP (thioredoxin interacting protein)
- HLA-E (major histocompatibility complex, class I, E)
- RPS23 (ribosomal protein S23)
- RPL5 (ribosomal protein L5)
- AKAP13 (A-kinase anchoring protein 13)
- RPS25 (ribosomal protein S25)
- RASAL2 (RAS protein activator like 2)
- RPL8 (ribosomal protein L8)
- TGM2 (transglutaminase 2)
- RPL13A (ribosomal protein L13a)
- EIF1 (eukaryotic translation initiation factor 1)
- MT1E (metallothionein 1E)
- RPL32 (ribosomal protein L32)
- NFATC2 (nuclear factor of activated T cells 2)
- MBNL2 (muscleblind like splicing regulator 2)
- MACF1 (microtubule actin crosslinking factor 1)
- PRSS23 (serine protease 23)
- S100A10 (S100 calcium binding protein A10)
- RPL35A (ribosomal protein L35a)
- NAP1L1 (nucleosome assembly protein 1 like 1)
- RPL19 (ribosomal protein L19)
- S100A9 (S100 calcium binding protein A9)
- PCDH1 (protocadherin 1)
- RPS11 (ribosomal protein S11)
- IFI6 (interferon alpha inducible protein 6)
- ASTN2 (astrotactin 2)
- SEPTIN7 (septin 7)
- S100A11 (S100 calcium binding protein A11)
- SVIL (supervillin)
- RB1CC1 (RB1 inducible coiled-coil 1)
- EEF1D (eukaryotic translation elongation factor 1 delta)
- IRS2 (insulin receptor substrate 2)

Decreased expression (100):
IL1RAPL1, HSPA5, MTSS1, FLNB, SULF1, INTS6, NDRG1, NAMPT, RBM39, MEF2A, PALLD, CDH11, ADAMTS16, ARFGEF2, DPYD, PHLDB2, KIAA1217, CLIC4, ITCH, SEC31A, KCNMA1, SLC35F3, ALCAM, HM13, VCL,
HSP90B1, AHNAK, ACTN4, ANLN, TRPC4AP, COG6, SMYD3, SEC24D, GLG1, RCOR1, BCAR3, TSC22D1, HIVEP3, CANX, NRIP1, BCL2L1, MARCHF6, LDLR, COG5, AP3B1, GNAI3, SPAG9, RALY, STAU1, FOXO1,
FNDC3B, ATP1B1, FUT8, AFAP1, ITGB1, BLCAP, CLINT1, ITGA6, ASPH, DDX17, NCOA3, GFPT1, MAML2, OSBPL3, MON2, PTK2, IARS1, CLTC, COL4A5, CDK13, APBB2, GNB1, PSD3, SERTAD2, HOOK2,
MECOM, RAB6A, UBR5, ZFC3H1, SEMA4B, TMEM263, TBL1XR1, WDFY2, SUCO, ZMYM2, RAP1B, ABTB2, CALU, SOX13, HERC4, ABI3BP, MYH9, EPB41L1, RAB10, KDM3A, ADAMTS6, TM9SF2, CUL4B, RABGEF1, FNIP1
